Organism: Homo sapiens
Source: Enrichr library LINCS L1000 Chem Pert
Set type: genes differentially expressed after treatment with a drug or compound
Resource: https://clue.io/

Up-regulated or higher (117):
PROS1, CFB, SERPINA1, GPM6A, LAMP2, PRKAR2B, EIF5A, AAMDC, IGFBP7, HLA-C, MXRA5, LUM, MUC1, NMU, HBB, SLC6A8, MXI1, ANXA1, RCAN1, DCN, COL11A1, ELANE, LCN2, SELENOP, SFRP4,
TCF4, GNAS, DDOST, LYPLA1, POLR2E, BEX1, ENO1, NTS, ADD3, SERPING1, CDH11, IGFBP2, EGR1, FHL1, ORM1, BBLN, ADGRF5, COL3A1, AQP1, TTC3, DUSP1, CD36, CXCL10, SPARCL1, SORT1,
RPS4Y1, FBLN1, GPNMB, CTSS, SERPINA3, PLBD1, IL6ST, LSP1, LDOC1, EGFL6, TF, GUSBP3, DHCR24, JAG1, IGFBP3, CYP4B1, NR4A2, SERPINA5, GPC4, BLNK, CPM, PRSS21, FMO2, KCNJ2, PLVAP,
ADH1B, CYBRD1, CADM1, STC1, RBP4, MYLK, ESR1, PTN, SLC35E3, ATF3, H1-2, FOLR1, MEIS1, VTCN1, SERPINE1, KRT19, RRAGD, COL5A2, HLA-DPB1, TNFSF10, CRIM1, CRISP3, IFITM1, SCARB2, DNAJC6,
CFI, PLAGL1, ELF3, LRRC17, MT1E, CTTN, CPB1, OLFM4, PDGFRA, CLU, HLA-DRA, ENPP2, SPARC, APLP2, IL1R1, AMFR, RGS5

Down-regulated or lower (67):
- CCNE2 (cyclin E2)
- PNP (purine nucleoside phosphorylase)
- MAP4K4 (mitogen-activated protein kinase kinase kinase kinase 4)
- ARID4B (AT-rich interaction domain 4B)
- SFN (stratifin)
- CHST2 (carbohydrate sulfotransferase 2)
- PLK1 (polo like kinase 1)
- RGS2 (regulator of G protein signaling 2)
- TIMM9 (translocase of inner mitochondrial membrane 9)
- MUC5B (mucin 5B, oligomeric mucus/gel-forming)
- USP3 (ubiquitin specific peptidase 3)
- ATP1B1 (ATPase Na+/K+ transporting subunit beta 1)
- CDC25B (cell division cycle 25B)
- CCNA2 (cyclin A2)
- CDK1 (cyclin dependent kinase 1)
- AQP3 (aquaporin 3 (Gill blood group))
- RNPS1 (RNA binding protein with serine rich domain 1)
- HSPA8 (heat shock protein family A (Hsp70) member 8)
- DNAJB1 (DnaJ heat shock protein family (Hsp40) member B1)
- HNRNPH1 (heterogeneous nuclear ribonucleoprotein H1)
- HOXA10 (homeobox A10)
- CHERP (calcium homeostasis endoplasmic reticulum protein)
- PUF60 (poly(U) binding splicing factor 60)
- TRAPPC3 (trafficking protein particle complex subunit 3)
- LMNB1 (lamin B1)
- DNAJC7 (DnaJ heat shock protein family (Hsp40) member C7)
- TLE1 (TLE family member 1, transcriptional corepressor)
- FOSL1 (FOS like 1, AP-1 transcription factor subunit)
- RBM39 (RNA binding motif protein 39)
- NXN (nucleoredoxin)
- DNAJA1 (DnaJ heat shock protein family (Hsp40) member A1)
- S100A8 (S100 calcium binding protein A8)
- DUSP6 (dual specificity phosphatase 6)
- UBE2C (ubiquitin conjugating enzyme E2 C)
- RASA1 (RAS p21 protein activator 1)
- USP22 (ubiquitin specific peptidase 22)
- MYBPC1 (myosin binding protein C1)
- TFF1 (trefoil factor 1)
- CHORDC1 (cysteine and histidine rich domain containing 1)
- NRCAM (neuronal cell adhesion molecule)
- RAE1 (ribonucleic acid export 1)
- RNMT (RNA guanine-7 methyltransferase)
- BASP1 (brain abundant membrane attached signal protein 1)
- PFKP (phosphofructokinase, platelet)
- XBP1 (X-box binding protein 1)
- PHLDA2 (pleckstrin homology like domain family A member 2)
- CCNB2 (cyclin B2)
- HSPH1 (heat shock protein family H (Hsp110) member 1)
- WDR82 (WD repeat domain 82)
- PHLDA1 (pleckstrin homology like domain family A member 1)
- DUSP4 (dual specificity phosphatase 4)
- NUP62 (nucleoporin 62)
- ZMYM2 (zinc finger MYM-type containing 2)
- XIST (X inactive specific transcript)
- CASP7 (caspase 7)
- ABCF3 (ATP binding cassette subfamily F member 3)
- CYP1B1 (cytochrome P450 family 1 subfamily B member 1)
- S100A7 (S100 calcium binding protein A7)
- BAG3 (BAG cochaperone 3)
- MKNK1 (MAPK interacting serine/threonine kinase 1)
- MARCKS (myristoylated alanine rich protein kinase C substrate)
- PEG10 (paternally expressed 10)
- SLC16A3 (solute carrier family 16 member 3)
- KIF20A (kinesin family member 20A)
- SLC35F2 (solute carrier family 35 member F2)
- TNFRSF10B (TNF receptor superfamily member 10b)
- TFF3 (trefoil factor 3)

Set: LJP007 PC3 24H-dinaciclib-10
